trichostatin A-7073
Homo sapiens, Harmonizome dataset CMAP Signatures of Differentially Expressed Genes for Small Molecules

Set type: small molecule perturbation
Association: gene-small molecule associations by differential expression of gene following small molecule perturbation
Measurement: gene expression by microarray

Increased expression (100):
ABCG1, ADRB2, ANGPTL4, ANOS1, AQP3, ARHGEF12, ASMTL, AVPI1, BAIAP2, BAMBI, BMAL1, BMERB1, BMP6, CCN1, CCN2, CD55, CDC42EP3, CDKN1A, CFAP69, CHAC1, CLU, CORO1A, CPA4, CRISPLD2, CYB5R1,
DBP, DENND3, DHRS2, DNAJB1, DNAJC6, DPF3, DUSP1, DUSP10, DYRK3, EFNB2, EPPK1, FABP4, FYN, GAREM1, GCDH, GEM, GFPT2, GLRX, GMPR, GPRC5A, GUCY1B1, H1-10, H2AC25, HOXA1, HSPA2,
IL11, ILRUN, INSIG1, IRF6, IRS2, JUNB, KCNJ2, KIF5C, KLF2, LMCD1, MAP2K3, MAPT, MERTK, MLF1, MMP1, MMP16, NEU1, NFIL3, NHERF1, NR4A1, NXN, OASL, PAIP2B, PARD6A, PIK3CD,
PLPPR4, PPL, PRKAR2B, RAB11FIP1, RAI2, RBBP6, RETREG1, RGL1, RGS4, RHOB, SERPINI1, SLC9A1, SPTAN1, SREBF1, ST3GAL5, STC1, STOM, SYT1, TAGLN3, TAOK3, TJP3, TRAFD1, TUBB2A, TUBB2B, TUFT1

Decreased expression (100):
- FAIM (Fas apoptotic inhibitory molecule)
- SCO2 (synthesis of cytochrome C oxidase 2)
- AEN (apoptosis enhancing nuclease)
- SUZ12P1 (SUZ12 pseudogene 1)
- EMSY (EMSY transcriptional repressor, BRCA2 interacting)
- DUSP4 (dual specificity phosphatase 4)
- SMAGP (small cell adhesion glycoprotein)
- TGFB1I1 (transforming growth factor beta 1 induced transcript 1)
- SERPINH1 (serpin family H member 1)
- EXOSC10 (exosome component 10)
- PRRG4 (proline rich and Gla domain 4)
- LRIF1 (ligand dependent nuclear receptor interacting factor 1)
- PPAN (peter pan homolog)
- TRMT11 (tRNA methyltransferase 11)
- HIPK2 (homeodomain interacting protein kinase 2)
- FOXA1 (forkhead box A1)
- ZNF787 (zinc finger protein 787)
- HIRA (histone cell cycle regulator)
- PTPN9 (protein tyrosine phosphatase non-receptor type 9)
- DENND2B (DENN domain containing 2B)
- MSL1 (MSL complex subunit 1)
- FJX1 (four-jointed box kinase 1)
- PALMD (palmdelphin)
- KIFC1 (kinesin family member C1)
- LRRC37A3 (leucine rich repeat containing 37 member A3)
- FAM169A (family with sequence similarity 169 member A)
- ADGRG6 (adhesion G protein-coupled receptor G6)
- EVPL (envoplakin)
- IRS1 (insulin receptor substrate 1)
- C17orf75 (chromosome 17 open reading frame 75)
- SMARCAL1 (SNF2 related chromatin remodeling annealing helicase 1)
- LANCL2 (LanC like glutathione S-transferase 2)
- CTCF (CCCTC-binding factor)
- SMPDL3A (sphingomyelin phosphodiesterase acid like 3A)
- MSL2 (MSL complex subunit 2)
- BAG2 (BAG cochaperone 2)
- KIF20A (kinesin family member 20A)
- GBX2 (gastrulation brain homeobox 2)
- TRIM16 (tripartite motif containing 16)
- ADNP (activity dependent neuroprotector homeobox)
- SIM2 (SIM bHLH transcription factor 2)
- LPAR1 (lysophosphatidic acid receptor 1)
- ZC3H7A (zinc finger CCCH-type containing 7A)
- SUV39H1 (SUV39H1 histone lysine methyltransferase)
- PPRC1 (PPARG related coactivator 1)
- ZNF32 (zinc finger protein 32)
- NSD1 (nuclear receptor binding SET domain protein 1)
- BCAR3 (BCAR3 adaptor protein, NSP family member)
- ZNF652 (zinc finger protein 652)
- PLPP3 (phospholipid phosphatase 3)
- AP1S1 (adaptor related protein complex 1 subunit sigma 1)
- ARSJ (arylsulfatase family member J)
- SRSF4 (serine and arginine rich splicing factor 4)
- HAS2 (hyaluronan synthase 2)
- FOSL1 (FOS like 1, AP-1 transcription factor subunit)
- COA7 (cytochrome c oxidase assembly factor 7)
- UBTF (upstream binding transcription factor)
- NMI (N-myc and STAT interactor)
- EYA4 (EYA transcriptional coactivator and phosphatase 4)
- SFMBT1 (Scm like with four mbt domains 1)
- MAGOH (mago homolog, exon junction complex subunit)
- PYCARD (PYD and CARD domain containing)
- RBM39 (RNA binding motif protein 39)
- RIN2 (Ras and Rab interactor 2)
- DHX35 (DEAH-box helicase 35)
- SETD1B (SET domain containing 1B, histone lysine methyltransferase)
- NRIP1 (nuclear receptor interacting protein 1)
- PEX26 (peroxisomal biogenesis factor 26)
- LIF (LIF interleukin 6 family cytokine)
- FST (follistatin)
- MOCOS (molybdenum cofactor sulfurase)
- BAX (BCL2 associated X, apoptosis regulator)
- HMGA2 (high mobility group AT-hook 2)
- GATC (glutamyl-tRNA amidotransferase subunit C)
- CENPA (centromere protein A)
- NLRX1 (NLR family member X1)
- LMNB1 (lamin B1)
- TRIB3 (tribbles pseudokinase 3)
- QTRT1 (queuine tRNA-ribosyltransferase catalytic subunit 1)
- ZC3H4 (zinc finger CCCH-type containing 4)
- NDC80 (NDC80 kinetochore complex component)
- KEAP1 (kelch like ECH associated protein 1)
- CUL1 (cullin 1)
- APH1A (aph-1A gamma-secretase subunit)
- DEPDC1 (DEP domain containing 1)
- INHBB (inhibin subunit beta B)
- CBR3 (carbonyl reductase 3)
- ZNF165 (zinc finger protein 165)
- NR2F1 (nuclear receptor subfamily 2 group F member 1)
- CTDSP1 (CTD small phosphatase 1)
- NME6 (NME/NM23 nucleoside diphosphate kinase 6)
- VEGFC (vascular endothelial growth factor C)
- ZNF85 (zinc finger protein 85)
- MED24 (mediator complex subunit 24)
- SERPINB8 (serpin family B member 8)
- PCNT (pericentrin)
- SF3A3 (splicing factor 3a subunit 3)
- GUCY1A1 (guanylate cyclase 1 soluble subunit alpha 1)
- ZSCAN31 (zinc finger and SCAN domain containing 31)
- CDC7 (cell division cycle 7)
